proscillaridin-7340
Homo sapiens, Harmonizome dataset CMAP Signatures of Differentially Expressed Genes for Small Molecules

Set type: small molecule perturbation
Association: gene-small molecule associations by differential expression of gene following small molecule perturbation
Measurement: gene expression by microarray

Increased expression (98):
SLC19A2, PNRC1, SERTAD3, ID2, ZZEF1, FOS, AFF4, CCN1, ADM, CCNL1, ZFX, OVOL1, UBE2H, DUSP4, MAFF, ZNF654, MAFG, ZBTB43, JUNB, EDRF1, N4BP2L2, PTPN21, JUN, PSPC1, SLC38A2,
TENT5A, EGR1, MAP3K9, SLC6A6, SIK1, HNRNPD, DUSP1, RASSF1, NF1, SKIL, POU2F1, IRS2, KLF5, KLHL20, HIC2, AVPI1, HOXC13, FASTKD2, MICOS10P1, NACA, LDLR, FLRT3, GEM, PPP1R15A, EPHA2,
KLHL24, STK17B, BCL6, KLF6, MCL1, ID3, TGFB2, NEAT1, CLK4, IL6, TRA2A, NFAT5, CYP1A1, SGPP1, AKAP8L, ATF3, ID1, IP6K2, YTHDC1, H2BC21, AMOTL2, KLF10, BTG1, CLDN1, DLX2,
ZBTB40, EED, CNOT4, STX3, RBM5, BLZF1, PCDH9, CCDC186, CLK1, CYP1B1, TXNIP, OGA, EFNA1, EDN1, NR4A2, HCFC2, GPRC5A, ZFAND6, IER2, EEA1, ZMYM2, NHERF2, TCF25

Decreased expression (100):
ZNF248, WDR3, FBXL15, TRIM27, EOLA1, BBX, SALL2, ZXDC, NOL8, HSPBAP1, PPP1R3D, ANKZF1, SUPT3H, CBX7, HIRIP3, MNS1, RPUSD2, RWDD2A, KRCC1, ZNF184, PRR15L, POLI, EIF2B3, GPR19, RSAD1,
NELFE, ZMYM3, ARHGEF16, FAM86B1, ANKEF1, AGGF1, STARD7, POP1, ADORA2B, ETAA1, DET1, EAF2, EGR3, PALS2, SAV1, XBP1, ZBED8, RHOBTB1, PRR3, WDR5B, TMEM177, RIOX2, MRPS31, RPP40, TRIM45,
GEMIN6, PALB2, ZBTB24, HPS6, FHOD1, SLC25A28, TBC1D31, PCF11, ADAT1, ITPKB, ZNF133, RRS1, TFB1M, FAM30A, CDKN2C, ZNF302, FADD, ITGA2, DNAAF2, PTCD2, SLC33A1, FANCF, ZNF239, ASB13, STN1,
MKKS, RDH14, PAGR1, SMUG1, GEMIN4, ZNF23, LOC100287590, CCDC15, ARMCX1, TSEN2, SLC37A4, ZC3H4, LRRC61, POLR3B, SPC25, IL4R, TRMT1L, THAP7, GTF2E1, RUFY2, SYT17, ANKRD46, TNFRSF21, ZSCAN9, IFRD1
